BRD-K68174511_torin-2_MCF7_24_h_1.11_um
Homo sapiens, Harmonizome dataset LINCS L1000 CMAP Signatures of Differentially Expressed Genes for Small Molecules

Set type: small molecule perturbation
Association: gene-small molecule associations by differential expression of gene following small molecule perturbation
Measurement: gene expression by L1000 assay

Increased expression (138):
- BTG1 (BTG anti-proliferation factor 1)
- MIR22HG (MIR22 host gene)
- SLC12A2 (solute carrier family 12 member 2)
- RIOK3 (RIO kinase 3)
- ST6GALNAC2 (ST6 N-acetylgalactosaminide alpha-2,6-sialyltransferase 2)
- CD44 (CD44 molecule (IN blood group))
- BNIP3L (BCL2 interacting protein 3 like)
- ATF4 (activating transcription factor 4)
- GABARAPL1 (GABA type A receptor associated protein like 1)
- PILRB (paired immunoglobin like type 2 receptor beta)
- GADD45A (growth arrest and DNA damage inducible alpha)
- N4BP2L1 (NEDD4 binding protein 2 like 1)
- MT1H (metallothionein 1H)
- PLIN2 (perilipin 2)
- GOLGA8A (golgin A8 family member A)
- ARHGAP12 (Rho GTPase activating protein 12)
- F13A1 (coagulation factor XIII A chain)
- SERPINF1 (serpin family F member 1)
- MARCHF6 (membrane associated ring-CH-type finger 6)
- SRSF7 (serine and arginine rich splicing factor 7)
- MAF (MAF bZIP transcription factor)
- CPD (carboxypeptidase D)
- CHN1 (chimerin 1)
- INSM1 (INSM transcriptional repressor 1)
- MTUS1 (microtubule associated scaffold protein 1)
- FXR1 (FMR1 autosomal homolog 1)
- CEACAM6 (CEA cell adhesion molecule 6)
- NBR1 (NBR1 autophagy cargo receptor)
- TAF1D (TATA-box binding protein associated factor, RNA polymerase I subunit D)
- LY75 (lymphocyte antigen 75)
- IER5 (immediate early response 5)
- VAT1 (vesicle amine transport 1)
- YPEL5 (yippee like 5)
- PPP1R15A (protein phosphatase 1 regulatory subunit 15A)
- SLC7A7 (solute carrier family 7 member 7)
- MT1HL1 (metallothionein 1H like 1)
- IRS2 (insulin receptor substrate 2)
- DDIT4 (DNA damage inducible transcript 4)
- SDCBP (syndecan binding protein)
- PNRC1 (proline rich nuclear receptor coactivator 1)
- MAFF (MAF bZIP transcription factor F)
- IGBP1 (immunoglobulin binding protein 1)
- ELF4 (E74 like ETS transcription factor 4)
- 1060P11.3
- NDRG1 (N-myc downstream regulated 1)
- H2AC6 (H2A clustered histone 6)
- SPATA20 (spermatogenesis associated 20)
- HECA (HECA ribonucleoprotein granule regulator)
- DDIT3 (DNA damage inducible transcript 3)
- N4BP2L2 (NEDD4 binding protein 2 like 2)
- POLR1D (RNA polymerase I and III subunit D)
- JUN (Jun proto-oncogene, AP-1 transcription factor subunit)
- TOMM20 (translocase of outer mitochondrial membrane 20)
- RAP1GAP (RAP1 GTPase activating protein)
- DHRS3 (dehydrogenase/reductase 3)
- WDR45 (WD repeat domain 45)
- CCNG2 (cyclin G2)
- LCN2 (lipocalin 2)
- TPP1 (tripeptidyl peptidase 1)
- EIF4B (eukaryotic translation initiation factor 4B)
- CAMLG (calcium modulating ligand)
- AMIGO2 (adhesion molecule with Ig like domain 2)
- NEAT1 (nuclear paraspeckle assembly transcript 1)
- LOC399491
- PLAU (plasminogen activator, urokinase)
- CDK19 (cyclin dependent kinase 19)
- RB1CC1 (RB1 inducible coiled-coil 1)
- CBLB (Cbl proto-oncogene B)
- BIK (BCL2 interacting killer)
- SAT1 (spermidine/spermine N1-acetyltransferase 1)
- COLEC12 (collectin subfamily member 12)
- ATF3 (activating transcription factor 3)
- RNASE1 (ribonuclease A family member 1, pancreatic)
- MTMR11 (myotubularin related protein 11)
- FOXO4 (forkhead box O4)
- MT1G (metallothionein 1G)
- CRISP3 (cysteine rich secretory protein 3)
- GADD45B (growth arrest and DNA damage inducible beta)
- PARP6 (poly(ADP-ribose) polymerase family member 6)
- C1S (complement C1s)
- SH3YL1 (SH3 and SYLF domain containing 1)
- MGLL (monoglyceride lipase)
- RPL31 (ribosomal protein L31)
- PDZK1IP1 (PDZK1 interacting protein 1)
- CCNB1IP1 (cyclin B1 interacting protein 1)
- GCC2 (GRIP and coiled-coil domain containing 2)
- MT1X (metallothionein 1X)
- HBP1 (HMG-box transcription factor 1)
- KYNU (kynureninase)
- CHI3L1 (chitinase 3 like 1)
- BAG1 (BAG cochaperone 1)
- TGM2 (transglutaminase 2)
- GPNMB (glycoprotein nmb)
- MT1F (metallothionein 1F)
- ANKRA2 (ankyrin repeat family A member 2)
- H2BC8 (H2B clustered histone 8)
- MT2A (metallothionein 2A)
- HOOK2 (hook microtubule tethering protein 2)
- HMOX1 (heme oxygenase 1)
- SNHG32 (small nucleolar RNA host gene 32)
- LYVE1 (lymphatic vessel endothelial hyaluronan receptor 1)
- H1-2 (H1.2 linker histone, cluster member)
- TSC22D3 (TSC22 domain family member 3)
- H2AC8 (H2A clustered histone 8)
- NOP53 (NOP53 ribosome biogenesis factor)
- ADM (adrenomedullin)
- DDX42 (DEAD-box helicase 42)
- ICA1 (islet cell autoantigen 1)
- RNMT (RNA guanine-7 methyltransferase)
- MAN2B1 (mannosidase alpha class 2B member 1)
- RGCC (regulator of cell cycle)
- TOB1 (transducer of ERBB2, 1)
- KLHL24 (kelch like family member 24)
- MXI1 (MAX interactor 1, dimerization protein)
- STX1A (syntaxin 1A)
- PSAP (prosaposin)
- PDGFA (platelet derived growth factor subunit A)
- PKD1P1 (polycystin 1, transient receptor potential channel interacting pseudogene 1)
- VEGFA (vascular endothelial growth factor A)
- KDM5B (lysine demethylase 5B)
- NUPR1 (nuclear protein 1, transcriptional regulator)
- TBC1D8 (TBC1 domain family member 8)
- SELENOP (selenoprotein P)
- NPDC1 (neural proliferation, differentiation and control 1)
- TBC1D15 (TBC1 domain family member 15)
- RALGDS (ral guanine nucleotide dissociation stimulator)
- DUSP1 (dual specificity phosphatase 1)
- ERBB3 (erb-b2 receptor tyrosine kinase 3)
- MAFB (MAF bZIP transcription factor B)
- LETMD1 (LETM1 domain containing 1)
- ITGB5 (integrin subunit beta 5)
- KDM3A (lysine demethylase 3A)
- HES1 (hes family bHLH transcription factor 1)
- HSD17B11 (hydroxysteroid 17-beta dehydrogenase 11)
- PIK3IP1 (phosphoinositide-3-kinase interacting protein 1)
- GBP2 (guanylate binding protein 2)
- CREBL2 (cAMP responsive element binding protein like 2)
- OPTN (optineurin)

Decreased expression (109):
- ABCD3 (ATP binding cassette subfamily D member 3)
- ACOT7 (acyl-CoA thioesterase 7)
- ADH5 (alcohol dehydrogenase 5 (class III), chi polypeptide)
- AGT (angiotensinogen)
- AKR1C1 (aldo-keto reductase family 1 member C1)
- AKR1C3 (aldo-keto reductase family 1 member C3)
- ALDOC (aldolase, fructose-bisphosphate C)
- ARL3 (ARF like GTPase 3)
- ASF1A (anti-silencing function 1A histone chaperone)
- ATAD2 (ATPase family AAA domain containing 2)
- B3GNT1
- CCNA2 (cyclin A2)
- CCND1 (cyclin D1)
- CCNE2 (cyclin E2)
- CCT2 (chaperonin containing TCP1 subunit 2)
- CDC25A (cell division cycle 25A)
- CDC42 (cell division cycle 42)
- CDC6 (cell division cycle 6)
- CDCA4 (cell division cycle associated 4)
- CDK1 (cyclin dependent kinase 1)
- CDK2 (cyclin dependent kinase 2)
- CENPN (centromere protein N)
- CLIC3 (CLIC family member 3)
- CSE1L (chromosome segregation 1 like)
- DHCR7 (7-dehydrocholesterol reductase)
- DSCC1 (DNA replication and sister chromatid cohesion 1)
- DTL (denticleless E3 ubiquitin protein ligase adapter)
- EBP (EBP cholestenol delta-isomerase)
- EIF4E (eukaryotic translation initiation factor 4E)
- ELAVL1 (ELAV like RNA binding protein 1)
- ELOVL6 (ELOVL fatty acid elongase 6)
- ENDOD1 (endonuclease domain containing 1)
- ENO1 (enolase 1)
- EPHA3 (EPH receptor A3)
- FABP7 (fatty acid binding protein 7)
- FEN1 (flap structure-specific endonuclease 1)
- GALE (UDP-galactose-4-epimerase)
- GINS1 (GINS complex subunit 1)
- GINS2 (GINS complex subunit 2)
- HAT1 (histone acetyltransferase 1)
- HPRT1 (hypoxanthine phosphoribosyltransferase 1)
- HSPB8 (heat shock protein family B (small) member 8)
- ICMT (isoprenylcysteine carboxyl methyltransferase)
- IDI1 (isopentenyl-diphosphate delta isomerase 1)
- IFIT1 (interferon induced protein with tetratricopeptide repeats 1)
- IGHM (immunoglobulin heavy constant mu)
- IMPA2 (inositol monophosphatase 2)
- LMNB1 (lamin B1)
- MAD2L1 (mitotic arrest deficient 2 like 1)
- MAGED1 (MAGE family member D1)
- MCM10 (minichromosome maintenance 10 replication initiation factor)
- MCM2 (minichromosome maintenance complex component 2)
- MCM3 (minichromosome maintenance complex component 3)
- MCM4 (minichromosome maintenance complex component 4)
- MCM5 (minichromosome maintenance complex component 5)
- MCM6 (minichromosome maintenance complex component 6)
- MRPL12 (mitochondrial ribosomal protein L12)
- MRPL16 (mitochondrial ribosomal protein L16)
- MSH6 (mutS homolog 6)
- NAT1 (N-acetyltransferase 1)
- NCAPD3 (non-SMC condensin II complex subunit D3)
- NEBL (nebulette)
- NEFH (neurofilament heavy chain)
- NME1 (NME/NM23 nucleoside diphosphate kinase 1)
- NR2F6 (nuclear receptor subfamily 2 group F member 6)
- PBK (PDZ binding kinase)
- PCLAF (PCNA clamp associated factor)
- PCNA (proliferating cell nuclear antigen)
- PCP4 (Purkinje cell protein 4)
- PEBP1 (phosphatidylethanolamine binding protein 1)
- PGAM1 (phosphoglycerate mutase 1)
- POLR3K (RNA polymerase III subunit K)
- PPP2R1B (protein phosphatase 2 scaffold subunit Abeta)
- PRPS1 (phosphoribosyl pyrophosphate synthetase 1)
- RAD51C (RAD51 paralog C)
- RANBP1 (RAN binding protein 1)
- RFC2 (replication factor C subunit 2)
- RFC3 (replication factor C subunit 3)
- RPA3 (replication protein A3)
- RRBP1 (ribosome binding protein 1)
- RRM1 (ribonucleotide reductase catalytic subunit M1)
- RRM2 (ribonucleotide reductase regulatory subunit M2)
- SDC1 (syndecan 1)
- SELENOT (selenoprotein T)
- SIVA1 (SIVA1 apoptosis inducing factor)
- SKP2 (S-phase kinase associated protein 2)
- SLC16A3 (solute carrier family 16 member 3)
- SLIRP (SRA stem-loop interacting RNA binding protein)
- SNRNP25 (small nuclear ribonucleoprotein U11/U12 subunit 25)
- SORD (sorbitol dehydrogenase)
- SPC25 (SPC25 component of NDC80 kinetochore complex)
- SRM (spermidine synthase)
- SRSF3 (serine and arginine rich splicing factor 3)
- STIP1 (stress induced phosphoprotein 1)
- SUV39H1 (SUV39H1 histone lysine methyltransferase)
- TCF7L2 (transcription factor 7 like 2)
- TFDP1 (transcription factor Dp-1)
- TIMM8B (translocase of inner mitochondrial membrane 8 homolog B)
- TK1 (thymidine kinase 1)
- TMPO (thymopoietin)
- TTN (titin)
- TUBB6 (tubulin beta 6 class V)
- TXNDC9 (thioredoxin domain containing 9)
- TYMS (thymidylate synthetase)
- UBR7 (ubiquitin protein ligase E3 component n-recognin 7)
- VDAC3 (voltage dependent anion channel 3)
- VRK1 (VRK serine/threonine kinase 1)
- XRCC5 (X-ray repair cross complementing 5)
- ZWINT (ZW10 interacting kinetochore protein)
